Organism: Homo sapiens
Source: Harmonizome dataset Tahoe Therapeutics Tahoe 100M Perturbation Atlas
Set type: drug perturbation
Association: gene-drug perturbation associations by differential expression of gene following drug perturbation
Measurement: gene expression by RNA-seq

Increased expression (100):
- HSP90AB1 (heat shock protein 90 alpha family class B member 1)
- LAMB3 (laminin subunit beta 3)
- ITGA2 (integrin subunit alpha 2)
- HSP90AA1 (heat shock protein 90 alpha family class A member 1)
- RPS3 (ribosomal protein S3)
- INTS6 (integrator complex subunit 6)
- GOLGB1 (golgin B1)
- RPS6 (ribosomal protein S6)
- ABTB2 (ankyrin repeat and BTB domain containing 2)
- LMO7 (LIM domain 7)
- HNRNPA2B1 (heterogeneous nuclear ribonucleoprotein A2/B1)
- RACK1 (receptor for activated C kinase 1)
- DCBLD2 (discoidin, CUB and LCCL domain containing 2)
- EIF4A2 (eukaryotic translation initiation factor 4A2)
- TIPARP (TCDD inducible poly(ADP-ribose) polymerase)
- NPM1 (nucleophosmin 1)
- HIVEP2 (HIVEP zinc finger 2)
- LAMC2 (laminin subunit gamma 2)
- HSP90B1 (heat shock protein 90 beta family member 1)
- FAM107B (family with sequence similarity 107 member B)
- HSPA8 (heat shock protein family A (Hsp70) member 8)
- KTN1 (kinectin 1)
- SH3KBP1 (SH3 domain containing kinase binding protein 1)
- AFDN (afadin, adherens junction formation factor)
- CALM2 (calmodulin 2)
- NEDD4L (NEDD4 like E3 ubiquitin protein ligase)
- G0S2 (G0/G1 switch 2)
- MYH9 (myosin heavy chain 9)
- FMNL2 (formin like 2)
- AHNAK (AHNAK nucleoprotein)
- ERRFI1 (ERBB receptor feedback inhibitor 1)
- AKAP12 (A-kinase anchoring protein 12)
- HNRNPH1 (heterogeneous nuclear ribonucleoprotein H1)
- SQSTM1 (sequestosome 1)
- BRD2 (bromodomain containing 2)
- SMAD3 (SMAD family member 3)
- TJP1 (tight junction protein 1)
- EIF4G2 (eukaryotic translation initiation factor 4 gamma 2)
- DNAJC5 (DnaJ heat shock protein family (Hsp40) member C5)
- DDX5 (DEAD-box helicase 5)
- SOX9 (SRY-box transcription factor 9)
- LOC102724023 (glutamine amidotransferase class 1 domain containing 3B)
- PTMA (prothymosin alpha)
- RPL12 (ribosomal protein L12)
- CALM1 (calmodulin 1)
- CENPF (centromere protein F)
- CANX (calnexin)
- BRD4 (bromodomain containing 4)
- NAV2 (neuron navigator 2)
- ETS1 (ETS proto-oncogene 1, transcription factor)
- SYNE2 (spectrin repeat containing nuclear envelope protein 2)
- ARRDC3 (arrestin domain containing 3)
- GBE1 (1,4-alpha-glucan branching enzyme 1)
- EIF3A (eukaryotic translation initiation factor 3 subunit A)
- RPS8 (ribosomal protein S8)
- RPL18 (ribosomal protein L18)
- RPS12 (ribosomal protein S12)
- TRIO (trio Rho guanine nucleotide exchange factor)
- ANKRD33B (ankyrin repeat domain 33B)
- TBC1D8 (TBC1 domain family member 8)
- SLC38A2 (solute carrier family 38 member 2)
- EIF1 (eukaryotic translation initiation factor 1)
- SVIL (supervillin)
- LDHA (lactate dehydrogenase A)
- AKAP9 (A-kinase anchoring protein 9)
- ARHGAP5 (Rho GTPase activating protein 5)
- RPL14 (ribosomal protein L14)
- DSPP (dentin sialophosphoprotein)
- TMSB4X (thymosin beta 4 X-linked)
- HSPA5 (heat shock protein family A (Hsp70) member 5)
- PRRC2C (proline rich coiled-coil 2C)
- APLP2 (amyloid beta precursor like protein 2)
- AREG (amphiregulin)
- RPS2 (ribosomal protein S2)
- CD44 (CD44 molecule (IN blood group))
- HSPH1 (heat shock protein family H (Hsp110) member 1)
- IRF2BP2 (interferon regulatory factor 2 binding protein 2)
- LUC7L3 (LUC7 like 3 pre-mRNA splicing factor)
- TMF1 (TATA element modulatory factor 1)
- INPP4B (inositol polyphosphate-4-phosphatase type II B)
- SLC12A2 (solute carrier family 12 member 2)
- FNIP1 (folliculin interacting protein 1)
- SPTBN1 (spectrin beta, non-erythrocytic 1)
- PABPC1 (poly(A) binding protein cytoplasmic 1)
- BDP1 (BDP1 general transcription factor IIIB subunit)
- SON (SON DNA and RNA binding protein)
- EMP1 (epithelial membrane protein 1)
- BHLHE40 (basic helix-loop-helix family member e40)
- DSCAM (DS cell adhesion molecule)
- KLF6 (KLF transcription factor 6)
- SKP1 (S-phase kinase associated protein 1)
- MKI67 (marker of proliferation Ki-67)
- NFKB1 (nuclear factor kappa B subunit 1)
- RPL32 (ribosomal protein L32)
- NDRG1 (N-myc downstream regulated 1)
- PRPF40A (pre-mRNA processing factor 40A)
- PPP1R15A (protein phosphatase 1 regulatory subunit 15A)
- RPS4X (ribosomal protein S4 X-linked)
- BOD1L1 (biorientation of chromosomes in cell division 1 like 1)
- DAPP1 (dual adaptor of phosphotyrosine and 3-phosphoinositides 1)

Decreased expression (100):
MUC4 GAPDH F3 DLG1 GPRC5A FTH1 TNFSF10 TPT1 PLAT SAMD12 YWHAZ IGFBP3 NPEPPS PLEKHA5 FUT8 WFDC2 HMGA1 C3 ZBTB20 IFI27 KRT19 CD2AP MUC16 C6orf132 MX2
SERPINB1 HLA-A HLA-E ZFAND3 FCHSD2 RUNX1 PARP14 MAML2 PHLDB2 LY6E OXSR1 OSMR TMEM123 PICALM WWC1 HLA-B PTPN12 UGCG PPDPF PKM RIMKLB PARD3 KRT17 FNDC3B UBE2H
WARS1 HLA-C TC2N NF1 TMSB10 RPLP1 ISG15 ELF3 RNF213 RPS25 EPSTI1 MYO1E TMOD3 ERO1A ADAM10 EFNA5 CTSD SULF2 S100A6 FTL NPC1 EPS8 IFITM1 NT5C2 FN1
RSAD2 DPYD RPS27 TGM2 WDR45B MYH14 SORBS2 SPATS2L DUSP5 AFAP1 B4GALT5 RPL36A ITGB1 TBL1XR1 LAMA4 NAMPT JMJD1C PTBP3 TXNRD1 HIF1A OSBPL3 MX1 TPM4 RPL28 ITCH

Set: AZD-7648_Panc 03.27
AZD-7648 perturbation in Panc 03.27 cell line (Tahoe Therapeutics)
